# CPC014 PHH 24H-hy-10459-10.0

Organism: Homo sapiens
Source: Enrichr library LINCS L1000 Chem Pert
Set type: genes differentially expressed after treatment with a drug or compound
Resource: https://clue.io/

Up-regulated or higher (36):
ABCA4 ADRB3 AHCYL2 ALDH6A1 ARHGAP33 ATP6V0A2 CASP1 CD68 CENPS CYP3A7 DLEC1 DPT HTR3A ICA1 ICAM2 IFT46 IL13RA1 ITGBL1 KIAA0040 KRT12 KRT16 LOX MBNL1 MLNR NQO2
PEBP1 PLEKHH3 PTPN21 QKI SLC4A5 SNAPC3 TAF1D TCF20 TEAD3 TM4SF1 TMEM131L

Down-regulated or lower (97):
- AAK1 (AP2 associated kinase 1)
- ABCA5 (ATP binding cassette subfamily A member 5)
- ABCA6 (ATP binding cassette subfamily A member 6)
- ADAMTS8 (ADAM metallopeptidase with thrombospondin type 1 motif 8)
- AKAP13 (A-kinase anchoring protein 13)
- ALDOB (aldolase, fructose-bisphosphate B)
- ANXA11 (annexin A11)
- APBB2 (amyloid beta precursor protein binding family B member 2)
- APOE (apolipoprotein E)
- ARHGEF7 (Rho guanine nucleotide exchange factor 7)
- ARID5B (AT-rich interaction domain 5B)
- ARPC4 (actin related protein 2/3 complex subunit 4)
- ASCL1 (achaete-scute family bHLH transcription factor 1)
- ATG12 (autophagy related 12)
- ATN1 (atrophin 1)
- ATXN10 (ataxin 10)
- BBS4 (Bardet-Biedl syndrome 4)
- BLCAP (BLCAP apoptosis inducing factor)
- BNC2 (basonuclin zinc finger protein 2)
- BTG3 (BTG anti-proliferation factor 3)
- CACYBP (calcyclin binding protein)
- CADM3 (cell adhesion molecule 3)
- CALM1 (calmodulin 1)
- CASKIN2 (CASK interacting protein 2)
- CASP5 (caspase 5)
- CCHCR1 (coiled-coil alpha-helical rod protein 1)
- CCL5 (C-C motif chemokine ligand 5)
- CD84 (CD84 molecule)
- CDK1 (cyclin dependent kinase 1)
- CDK2 (cyclin dependent kinase 2)
- CENPN (centromere protein N)
- CEP83 (centrosomal protein 83)
- CLN3 (CLN3 lysosomal/endosomal transmembrane protein, battenin)
- CLUL1 (clusterin like 1)
- CRB1 (crumbs cell polarity complex component 1)
- CSNK2A2 (casein kinase 2 alpha 2)
- DCK (deoxycytidine kinase)
- DHRS2 (dehydrogenase/reductase 2)
- DNAJB4 (DnaJ heat shock protein family (Hsp40) member B4)
- DNAJC9 (DnaJ heat shock protein family (Hsp40) member C9)
- DOK4 (docking protein 4)
- DPYSL4 (dihydropyrimidinase like 4)
- DRD1 (dopamine receptor D1)
- DSG2 (desmoglein 2)
- DUSP4 (dual specificity phosphatase 4)
- EMX1 (empty spiracles homeobox 1)
- EP300 (EP300 lysine acetyltransferase)
- EPRS1 (glutamyl-prolyl-tRNA synthetase 1)
- ERAP1 (endoplasmic reticulum aminopeptidase 1)
- FAM163A (family with sequence similarity 163 member A)
- FCER1G (Fc epsilon receptor Ig)
- FUBP1 (far upstream element binding protein 1)
- FXYD5 (FXYD domain containing ion transport regulator 5)
- GNA11 (G protein subunit alpha 11)
- GNG5 (G protein subunit gamma 5)
- GPR65 (G protein-coupled receptor 65)
- GRN (granulin precursor)
- GYS1 (glycogen synthase 1)
- HDGFL3 (HDGF like 3)
- HECW1 (HECT, C2 and WW domain containing E3 ubiquitin protein ligase 1)
- ICAM3 (intercellular adhesion molecule 3)
- IL17RC (interleukin 17 receptor C)
- INVS (inversin)
- IQGAP1 (IQ motif containing GTPase activating protein 1)
- JADE2 (jade family PHD finger 2)
- KCNG1 (potassium voltage-gated channel modifier subfamily G member 1)
- KEAP1 (kelch like ECH associated protein 1)
- KIR3DX1 (killer cell immunoglobulin like receptor, three Ig domains X1 (pseudogene))
- LINC01565 (long independently transcribed non-coding RNA 1565)
- METRN (meteorin, glial cell differentiation regulator)
- MISP (mitotic spindle positioning)
- NAXD (NAD(P)HX dehydratase)
- NOL3 (nucleolar protein 3)
- OGFOD2 (2-oxoglutarate and iron dependent oxygenase domain containing 2)
- PDPK1 (3-phosphoinositide dependent protein kinase 1)
- PIGB (phosphatidylinositol glycan anchor biosynthesis class B)
- PLS1 (plastin 1)
- PMM2 (phosphomannomutase 2)
- PSG1 (pregnancy specific beta-1-glycoprotein 1)
- PSMD2 (proteasome 26S subunit ubiquitin receptor, non-ATPase 2)
- PTK2B (protein tyrosine kinase 2 beta)
- RAI14 (retinoic acid induced 14)
- RNF34 (ring finger protein 34)
- SOCS2 (suppressor of cytokine signaling 2)
- SYNGR3 (synaptogyrin 3)
- TADA3 (transcriptional adaptor 3)
- TBP (TATA-box binding protein)
- TMEM258 (transmembrane protein 258)
- TNFRSF21 (TNF receptor superfamily member 21)
- TXNDC9 (thioredoxin domain containing 9)
- UBE2J1 (ubiquitin conjugating enzyme E2 J1)
- XK (X-linked Kx blood group antigen, Kell and VPS13A binding protein)
- ZDHHC6 (zDHHC palmitoyltransferase 6)
- ZSCAN18 (zinc finger and SCAN domain containing 18)
- ZSCAN2 (zinc finger and SCAN domain containing 2)
- ZSCAN5A (zinc finger and SCAN domain containing 5A)
- ZSWIM1 (zinc finger SWIM-type containing 1)
